Organism: Mus musculus (genes given as human orthologs)
Source: Harmonizome dataset GEO Signatures of Differentially Expressed Genes for Transcription Factor Perturbations
Set type: transcription factor perturbation
Association: gene-transcription factor associations by differential expression of gene following perturbation of transcription factor
Measurement: gene expression by microarray

Increased expression (346):
IARS1, MPO, LPXN, GPNMB, S100A9, ANXA2, CAMP, HSPA9, FFAR2, P2RY6, TYROBP, TMSB10, ELMO1, EVI2A, NCF4, SPHK2, PRTN3, S100A8, MYADM, CD82, UNC93B1, TPD52, ADSS1, P4HB, EMP1,
IFNGR1, CD63, GMFG, CD52, CFP, ITM2B, MTUS1, NHERF1, RALGPS2, APOC1, LST1, CYP4F2, ELANE, LTB4R, RAB3D, CRIP2, HDAC7, TF, TREM2, GGT5, F2RL3, CLEC7A, CSTA, IFITM3, RNPEP,
HLA-DQB1, PSMB9, C1QB, ANXA5, CTSH, LYZ, DYNLT2, VPS37B, EIF3G, ALAS1, GLRX, PRKCB, RAB31, IGF1, NRM, SOAT1, C1QC, ARMCX5, CD74, HUWE1, ADGRE1, OGT, TGFBI, INTS14, SMG7,
GUCY1A1, GCNT2, PSAP, PLEKHA4, CTSC, NAPSA, LITAF, POLR1A, CPA3, GBX2, FCGR2A, GRB10, HDC, TMBIM6, SATB1, KCTD6, B2M, CST3, SERP1, TAX1BP3, CEBPE, S100A11, EMB, PXYLP1, PTPRE,
GSDMD, CCT8, FCN1, HK3, ASAH1, APOBEC1, VIM, CSF2RBP1, MEF2C, PBK, DPEP2, IFI27L1, PRKAR2B, LGALSL, GTPBP4, PJA2, TSEN2, SERPINB1, RETREG1, ASPG, P2RY13, ZBTB2, ELOVL5, ZMYND11, PGLYRP1,
TIMP2, TSLIG3A, CSF3R, ALOX5AP, MSRB1, WNT2, AIF1, N4BP2L1, SLC25A45, CBFB, IL15, ZC3H6, IGFBP4, SMIM19, H4C13, ASL, RPL23, SH3KBP1, HP, ID2, MORC3, LGALS1, SLC35D3, CYSLTR1, HHEX,
GPX8, VPS35L, LPL, GPR141, RDH12, CORO1A, TRAFD1, CDKN2B, ANXA6, ALDH3B1, MIF4GD, ZFHX2, UBR5, ESAM, PLAC8, F10, CD53, AQP1, CD83, EFCAB14, ESD, SLC8B1, RPL29, IL1R2, CD68,
CD93, ZC3H12D, RAMP1, SCD, INPP5A, UCK2, RGL1, KCNQ1, CLEC6A, BLCAP, KCTD12, CYTIP, CLDN12, GRN, DBI, SHISA5, ARHGAP4, SLC46A3, IFITM1, CTSG, PLP2, RASSF3, SQOR, ANXA3, ZNF451,
NOTCH4, KYAT1, TIPE2, PHTF2, PIP4P2, ITGB7, OLFML2B, FLT1, ACAP1, GPR183, PTPN6, MGST1, PRG2, EIF4E3, TNRC6A, DGAT2, IKZF1, HVCN1, TNFRSF13C, ARHGEF4, HBS1L, DAB2, TP53INP1, ZC3H18, RASSF5,
TMEM50B, SELL, FXYD5, MAPKAP1, IRAK3, SDCBP, FOXJ3, BBX, AKAP1, HSD11B1, NFE2L2, IRF1, STX7, MS4A7, PCED1A, IL13RA1, SERTAD1, GM2A, ST8SIA4, RAB32, CCL4, CYRIA, DGAT1, GNAZ, IVNS1ABP,
TMEM86A, CTPS1, PIK3CB, KCNAB2, P2RY14, GOT1L1, FLOT2, ARHGAP9, GPT2, VLDLR, SPSB4, CHD1L, PCIF1, BHLHE40, MTNAP1, ADRM1, MOSPD1, ABI3, MYO6, SYPL1, MAU2, STT3A, GATC, NIBAN2, PLPP1,
POLR1E, MBOAT1, PTPN18, ATP6V1H, CLDN15, GTF2H1, GSDME, LBH, EMC7, SNX10, TIMM10, SLPI, TRIM33, UFSP2, TCIRG1, KLC4, MAD2L1, ARSB, CASP1, ARHGDIG, CDC37L1, RAB3GAP2, DRAM1, ZNF397, ZMAT3,
RCSD1, LY6E, GPX3, PHF5A, SLC1A4, DOK3, PHLPP1, AMD1P2, TSPOAP1, WARS1, TAB2, ERCC5, FN3K, HSPA1A, NICN1, PLEKHG3, LTF, ERP29, GLB1, PRDX5, PLXNC1, MARCKS, NRROS, RNF13, SETMAR,
MAGED1, GATA1, CLN3, VPS41, CADM1, MAPK13, NAP1L1, CD28, CD84, ZNF236, PSMB10, LARS1, SORL1, PDLIM4, CASP8, CCDC88A, NRP1, LASP1, ADPGK, CDC73, SAT1

Decreased expression (322):
PCSK4, CERT1, BRWD1, ARHGEF39, ZNF608, LIMD2, ARAP3, MBNL1, ETHE1, CHI3L1, SH3BP2, CTSA, RELL1, NOP58, RNASE4, MRPS5, SLC6A6, NARF, IL7R, DHX15, PSMD13, CDC42EP5, NUSAP1, C3, GAPVD1,
PLOD3, SCIN, SLC68A1, HCST, LCN2, EDNRB, NPC2, PLEKHA1, ETV4, LAMP2, PSTPIP1, FBXO2, ABI3BP, MCOLN1, CKLF, EARS2, DDX18, UBE2L6, AHNAK, CD180, ABHD14B, DNAI4, SSBP2, MOCOS, NPHS2,
EEIG1, HIPK2, GARS1, NCEH1, CAMK1, ANXA11, ARHGAP15, LAT2, MRAP, GINM1, ARHGEF6, PSME1, TXNL4A, EPRS1, C2, PKLR, TLE4, PRMT7, AGPS, REP15, MTPAP, SH3BGRL, CELF2, PSEN1, LIG3,
ZFP36L1, TREX1, ODC1, DDX3Y, BST2, CENPA, ARL3, PLCB2, PARL, FCHO1, GTF3C2, CCNG1, MFGE8, ETF1, AP5B1, ARHGAP29, SH3BGRL3, ACTR3, NCOR1, PPARG, PNKD, CERK, MOGAT2, VMP1, ACOT1,
KIF23, LEO1, SGO1, DIS3, DDX6, LBP, SCAMP5, CLEC4C, BLTP3B, FUNDC1, RARS1, SLC30A1, OAS2, EFNB1, ACTA1, TBC1D10C, GBP2, CCDC144BP, FMR1NB, NOP2, ARSA, SLC25A1, POP5, OSBPL6, TPI1,
NRAP, MYB, GKN1, MRPL35, CDV3, ATP1B3, ASPSCR1, SPTB, MAGED2, HIC2, SF3B3, VAC14, OSM, PAPSS1, NHLRC2, CRYZL1, GAPT, GRB2, MED13L, KLF5, SYT11, REPS1, ANKRD37, IRAG2, NXN,
TOR3A, TTYH2, GZMM, ARPC1B, CLIP1, CIART, CD44, H2BC3, B3GNT8, GPR146, ACSF3, DICER1, SMOX, TRMT10A, MRPL23, GNAI2, SIRPA, TM6SF1, ADRA2A, KLHL26, KANSL2, FCGRT, DDC, YLPM1, TULP4,
ZNF672, LY86, MCEE, COTL1, TNFRSF1A, HYOU1, DHRS7, ITGA2B, SPATC1, AFG3L1P, MDN1, NOSTRIN, PRMT3, H1-0, EPM2AIP1, PML, OAS1, DENND1C, FBLIM1, ADAMTSL5, FLCN, CCT3, MS4A6A, TRIB3, TECTA,
USH1C, NDOR1, NOCT, B3GNT1, SEMA4A, ARHGAP12, GUSB, SELPLG, F2R, SLC14A1, HPGDS, SELENOP, OAT, RRP9, H2AX, ARL11, PSMC2, RPL3L, SLC25A20, TMEM229B, SEC14L2, BAHD1, CANT1, RYK, DHX36,
IGF2BP3, GNA14, CYBA, MAN2B1, CCR5, CENPL, AKR7A2, CD247, TLR7, PLEKHA2, TMEM106A, KLHL15, USPL1, ALDH3A2, MARCKSL1, FGD2, EPB41L3, SRGN, LRPPRC, SLC11A1, UBN2, KCNK13, FCER1G, STARD10, COL7A1,
ABHD2, ZFP91, TSR3, PLA2G12A, EPHX1, OSBPL2, PER2, KLF6, CTSE, CDK20, NEDD9, SMAD6, RBM18, RSAD2, CTSS, XPA, CISH, MTMR14, SLC25A33, SMIM14, NAV1, MASP2, RAB11FIP5, SERBP1, AAAS,
CCL2, IFITM2, MRC1, NCBP1, STK11IP, P2RX1, EIF4E2, ATG9B, SAXO6, SAP130, MYO1G, FGF17, PA2G4, SERTAD3, SAP30, TACSTD2, ELL, FAM184B, IFT140, SMPDL3A, ASCC2, TRAF6, SPP1, RASSF4, SAMSN1,
IPO5, FCGR1A, NXT2, FCGR2B, PRMT5, IRAG1, BAZ1A, GTPBP1, LGALS3BP, LPCAT3, SNRNP35, PDCD2L, LRP4, F13A1, PRCP, SLC7A11, BRCA2, CELSR2, SUN2, LGALS3, CXCR4, LAMTOR4

Gene set: myc_20940306_e13dot5_erythroblast_purified_from_liver_gof_mouse_gpl6885_gse18558
Study: GSE18558
Link: http://www.ncbi.nlm.nih.gov/geo/query/acc.cgi?acc=GSE18558
